MCF7 MERCAPTOPURINE 10NM 24H
Homo sapiens, Enrichr library Sciplex Drug Perturbation Signatures 2025

Set type: genes differentially expressed after treatment with a drug or compound
Resource: https://jaspar.elixir.no/

Up-regulated or higher (498):
IGSF3, ARHGEF28, DYNLL2, ZNF385B, MED27, PTPN13, TPRA1, STOX2, CACNA1C, SCD, NPEPPS, WWC1, NRIP1, CAMTA1, DICER1, CNOT6, RABEP1, ITPR2, ST8SIA6, RAB11FIP4, SMG1, SYTL2, PRRC2C, SERINC2, AARS1,
CUX1, GNAS, CD59, PRPF8, NCKAP1, MBD4, SF3B1, SSH2, DTNA, SUCO, LAMP1, UBP1, MCC, ALCAM, FASN, SETX, PPM1L, DNASE2, BRAT1, ARHGAP44, CPLANE1, ZNF786, FOXP1, ASXL2, FBXW7,
SYNGR2, TMED10, SEPTIN7, ABCC5, EEIG1, TMED3, SORT1, SPTBN2, BCL2L1, NCS1, ABL1, REEP5, PTPN12, RNGTT, GNGT1, COA1, KTN1, LRCH3, PTP4A2, PLCB4, MAPK10, MGAT5, MYH14, ASTN2, COL5A1,
LRP10, CASZ1, PLEKHA5, PTPRS, LRPAP1, LRBA, NRCAM, RAB1B, HSPA8, SLC25A1, IGFBP4, EFTUD2, PKN1, SEMA3C, MRPL52, ARIH1, GTF2IRD2B, CORO1B, CHD9, MRPS34, CCAR1, IQCN, BBX, EIF4G3, USP32,
GNAQ, NAV1, ATP6V0B, STK38, PPP3CA, GRHL2, SPG7, PEX7, UBR3, WNK1, ATRNL1, SARAF, HSPH1, MIPOL1, GGNBP2, TENT4A, NMT1, TRIM33, WDR45, SEC13, EFCAB14, KDM5B, NR6A1, H2BC5, ST14,
DNAJC13, DROSHA, MTMR4, LATS1, STAU1, LTAP1, EPB41L2, PSMA7, EXOC6B, ANKRD17, R3HDM2, PLEKHA7, CEACAM6, EMP2, KIAA1191, ABHD12, PRDM16, HACD2, TKT, KAZN, WDFY3, MYO1D, PTPRN2, DNMBP, GSPT1,
TSC22D2, PPIB, GIGYF2, NHSL3, CYB561, ADCY1, CDPF1, UBE2I, VAV3, SLC3A2, BPTF, LPCAT1, DIP2B, HSD17B4, TMEM179B, XYLT1, ZNF106, PLEKHM3, SCAI, ST6GALNAC2, HOOK2, SFTPA2, QPRT, BCL2, PRKCSH,
CD63, MAGI3, PIKFYVE, TBX2, POTEF, LPIN1, DHCR7, LDLRAD4, BSG, SRP72, PDE8A, ZHX3, MALRD1, DNAJC15, ZMIZ2, CALU, SAMD12, FHIT, PMEPA1, SPATS2L, CCDC170, PSPH, ARHGAP24, CHCHD3, PBRM1,
SURF4, HSDL1, PURB, PALS2, MCCC1, MAVS, GTF2I, XRCC5, AUTS2, AOPEP, ZYG11B, RHOBTB3, RERE, HS6ST1, DAZAP1, NDUFAF6, ZFHX3, ERBB4, CTSD, USP42, TUBD1, SLC38A2, FAM168A, FIS1, AGR2,
JAK1, ATP2B1, SLC37A1, RAB6A, MGLL, RGS6, AKAP9, GSR, KMT2E, NXNL2, DFFA, TCF7L2, ZMPSTE24, PUF60, PIP5K1A, DNAJB6, PAN3, NBEAL1, COL12A1, SLC30A5, DPP9, LARGE1, TBC1D9, MYOF, CD24,
SRRM1, NCAM2, TTF2, PIP5K1C, MAN1B1, SCUBE2, PLEKHB2, SULF2, MUSK, GOLGA2, ANKS1B, STARD13, TASP1, SLC31A1, KDELR1, TRIM24, TPD52L1, VPS13D, SPECC1, CLU, CLTB, BIRC6, TIAM2, DPYD, CAMKMT,
TRIM28, UBE3C, GLCCI1, TMEM64, ARFGEF1, GIPC1, PLOD3, SLC12A2, FXYD3, SPDEF, ELOF1, ATP2A3, NUDT3, LY6E, R3HDM1, CREB3L2, RDH11, FBXL20, FRYL, MPHOSPH8, XRCC2, KRT18, PPDPF, MAP7, KSR2,
MARVELD2, ZNRF1, CNKSR3, SUMF2, USP34, TASOR2, PPFIA1, AHDC1, NPDC1, ATP13A1, LRP1B, CC2D1A, MLPH, VDAC2, CEP104, ZMYND11, TTC3, FDPS, TNFRSF1A, BCKDHB, SH3D19, TALDO1, PPP6R1, LMX1B, MCCC2,
SLC35B2, NRG3, ITSN2, ENOSF1, OS9, ITGB5, IGF1R, CHEK2, SYT7, DCDC2, PRSS23, CEP350, SLC35E1, PGCKA1, CCND1, PLOD2, UBE3A, BAZ2B, CRACD, UNK, ERGIC1, FBXW4, NETO2, ADIPOR2, ARHGAP35,
MBOAT1, ISG20L2, TAOK3, ARHGEF11, HERC1, ERG, FKBP4, HSP90AB1, ABHD2, GAN, EHMT1, MPG, TLK2, EMC10, SLC6A4, GFRA1, FOCAD, TUFM, CCSER1, KAT6B, NFIB, HNRNPC, HECTD1, PIK3CB, ZBTB7A,
TFF3, KMT2C, DDAH1, PDXDC1, NUP210, CST3, BCAS4, CHPF, OGDH, HIPK1, NSUN4, IRAK1, UQCRQ, ROBO1, RAB31, CCM2, APEH, SAE1, STXBP4, SND1, RCAN2, SHROOM3, CSDE1, DYM, MSI2,
SIPA1L3, PICALM, THAP4, DMXL1, PPIA, MAPK14, VAV2, LRRC1, NIPBL, PSME4, TANC2, TUBB, CIZ1, HS6ST3, ARL6IP5, AGO3, ZNF282, FLNB, MBOAT7, GDE1, NCOR2, RMND1, CELSR2, PXMP2, NINJ1,
AGPAT2, SPTSSB, SYNCRIP, MBD5, RAD54L2, SLC39A6, PERP, GLG1, TBC1D31, SFXN2, CTCF, RPN2, RET, TYK2, STC2, TRAPPC10, RAD9A, SLC22A23, GDF15, PHC3, ZFR, FOXRED2, ARHGAP12, APP, TMED1,
DENND5A, ST3GAL2, CGGBP1, LAMTOR1, PIK3R1, TMCC1, CERS2, MYO5C, DDX56, TRAM1, PGR, ACLY, SERF2, UBL4A, ESR1, MAGT1, LPGAT1, UBE2G1, FNBP1, CUL1, PACS1, BCAS3, LASP1, PTPRG, MEGF9,
MADD, AKIRIN1, AGPAT3, RPS20, CDK14, WBP1L, DOCK8, SAMD1, ZKSCAN1, SACK1H, LMBR1, SLC44A1, P4HB, UBR4, CLDN4, PCSK2, ADAMTS19, ZFP36L2, OTUD7A, MACROD2, SBF2, PDZRN3, CELSR1

Down-regulated or lower (498):
HDGFL3 ZMYM2 NDUFAB1 ERBIN PHACTR4 RMDN1 TOP1 NRP1 TOR1AIP2 TRIP12 MPP7 SMCHD1 SMAD3 MSH2 CRTC3 EIF3D ZBTB43 ULK4 ZNF708 KEAP1 SEMA4B GART ATP13A3 BRD4 TOB1
IFITM3 DSCAM MASTL TFF1 ARB2A SMARCC2 HACD3 GABPB1 IGFBP5 IFI27 TNRC6C MBNL1 CCT2 APPBP2 WAPL TBL1XR1 GPRC5A ARCN1 SNX4 AK1 MYO16 RNF38 PITPNC1 ODF2 HP1BP3
GAPDH SLC7A2 GYS1 SCMH1 ITGAV MDM4 SPIDR RPLP1 DYRK1A STT3B CHRNA5 CMIP BZW2 NCOA2 MACC1 CSRP1 NECAB1 FAM222B MSL2 RAB22A VMP1 ATAD2 B3GALNT2 VRK1 RPS16
TRA2A TXNRD1 NUCKS1 AKR7A2 RBM47 HNRNPU SHOC2 SENP6 PRMT3 ABCA3 UBR2 RUSC2 PREX1 MRTFB WHRN DAZAP2 ATP2A2 CPSF3 CALCR IFI6 MTSS1 ERBB3 SYNE2 TMEM87A CTNNA1
BAZ1A PCDH7 DCAF7 ZC3H13 MKI67 OXR1 POLR2L TUBGCP5 RPS9 NPNT GPHN UBC PTK2 RALY H3-3B OFD1 POLR1A FBP1 IQGAP1 SPRED2 RAB10 CKAP5 DIAPH1 USP9X FZD6
MRPL13 CLIC4 SYT1 MORF4L1 ATG7 RICTOR SIDT1 BTN3A3 RANBP17 FBXL17 NUDC CFAP44 WDR82 CALM2 RTN4 PUM1 EML4 FARSB TJP2 KNTC1 RNF24 SPG11 RAD51B RPS14 EPHA4
TBC1D5 UBXN2A COX6C CGN HELZ CSNK2A2 HNRNPD PRR11 MAP3K20 UGCG KDM2A RBM39 NT5C2 RNF13 UBA2 IST1 NCAPD2 IDI1 ZFP64 EIF2AK1 PCED1B ACTR3 EP300 HEATR6 TUBA1B
RPL23 SMURF2 MAML3 FGF12 TMEM120B UBAP2 PAPOLA SUPT16H PPP1CA TTC19 PPP1R13B SMYD3 CYRIB MYO9A CSNK1A1 UBA6 THADA MAP2K4 SMURF1 MAP3K2 EAPP ABI2 BRCA1 ZMYND8 UBXN7
CCNI IMMP2L ATXN1 TOP2A SLC25A12 ECHS1 EEF2K RNF115 PSMD6 PLCB1 SNX27 TPI1 SCARB2 MDM2 PPL APRT TPM3 RPL6 PITPNB LRIG1 STAG2 TPM4 SKA2 SUCLG2 RPS7
ITGB4 NVL ABAT MYADM MIS18BP1 RPL27 PRRC2B TOP6BL RPL36A PHYKPL XPO4 ABI1 ITGB1 FANCM NOP56 SRSF4 SPTBN1 NAP1L1 RPS2 PEX14 NUSAP1 DNMT1 CUL4A MGMT TRPM7
NEDD4 ATP1A4 PKN2 NUFIP2 UBE2D3 YWHAQ IDH2 PSMA3 TAC4 B4GALT1 UBE2Z MARK2 RPS19 KYNU PSEN1 RPS3 ARID4B PTGES3 OSBPL10 FOXO1 SDCCAG8 UBXN4 CAPZB RTN3 RPL18
ANXA2 SERINC5 SGCG EEF1A1 MPP2 SPTLC2 ATP6V0E1 RPS27A MICU1 RPS6KA5 ABCA5 CLTC HELZ2 KRT19 LRMDA SKIC3 REST SCLT1 RPL31 ATP9A SYAP1 PPP6R3 RNASE1 TRPS1 ZNF292
CMSS1 ZDHHC20 TRIM56 SIPA1L1 RPS17 PTPRE SLMAP SLC25A43 DOCK1 REPS1 ARID1A RCOR1 XPO1 SDK1 CALR HIF1A SLCO3A1 AURKAIP1 IVD AGO2 RSRC1 ENO1 MBTD1 STAT1 CALM1
TMEM43 SETD5 RPL10A SIRT1 WDPCP RPS6 TMEM164 IQANK1 ODR4 MTDH MAP4K3 FAU NUMB PTMA CLSTN2 ATXN7L1 TPD52 BRIP1 DNA2 ANP32B DNAAF9 UBE2E3 PDLIM5 MARCHF5 DAAM1
JUP RPL30 RPLP0 IWS1 MTMR3 GPATCH8 DEPDC1B TXN2 KHDRBS1 RERG BICDL1 GATA3 BRD8 RHOA NCOA3 HNRNPR ASPM MELK PDS5A TPT1 SLC24A3 OGA ZNF638 AVL9 PARD6B
NRBP1 FAM13B SMIM14 MED13L ATP5MF TPM1 STK24 LAPTM4B SCAMP2 RPLP2 ABL2 SAMD8 HDAC8 MACROH2A1 ADGRG6 EGR1 BTAF1 PNPT1 U2SURP AREG AURKA HSP90B1 FNDC3A ZNF3 NUP214
RPS18 PFKP VSIG10 KLHDC4 SLC25A25 FNDC3B GPBP1 STRN3 RAB2A ELP2 ACSL3 PIP4K2A EPS15 PPP2R2A PLXNA4 PAWR RIPOR3 RPL37A STX16 SUMF1 PCNX2 TTC7B USP15 PARD3 RPL28
SVIL CDK19 RPL12 RPL15 WASHC5 EVL FBXO11 EEF1D DSPP ISG15 SEMA3B MARK3 TET3 LGALS3BP CDC27 TAPBP TRAPPC9 PPM1G STRBP VCL PTPRK ATP8B1 PKP4 COX8A TTLL10
HSBP1 YWHAZ SERBP1 RNF216 PAPSS2 RPS23 KRT8 SMC4 TET2 MIDEAS INO80 MEF2A AFF4 BTRC RPL29 ZDHHC3 TMEM150C SLC4A7 THEM4 SRRT CBX5 CCT6A RPL5 NSMCE2 NUCB2
TMSB10 MESD H1-10 SHPRH CBL WRN RPS21 ZC3HAV1 FLNA TAMM41 DDX6 CBFA2T2 DSG2 TENM3 UBE2D2 RNF121 UBTF SF3B3 SLC38A1 ATF7IP HSP90AA1 SLC9A7 EIF2AK2
